LJP006 HS578T 3H-OSI-027-3.33
Homo sapiens, Enrichr library LINCS L1000 Chem Pert

Set type: genes differentially expressed after treatment with a drug or compound
Resource: https://clue.io/

Up-regulated or higher (42):
AHNAK2, ANXA4, ARID5B, ATF3, BACE2, BHLHE41, BTG1, CBLB, CD44, CDKN1A, CEBPD, CLC, CPA3, CX3CL1, DAB2, DEFA4, DUSP6, ENPP2, FST, GPM6B, HBP1, KRT17, LTF, MAMLD1, MT1M,
NAV2, NPC1, PLPP3, PRG2, S100A8, S100A9, SOX4, SRRM2, TFAP2A, TM4SF1, TMEM45A, TRIM29, TSC22D1, TTC3, TXNIP, WASHC4, ZNF586

Down-regulated or lower (18):
- HSPA1A (heat shock protein family A (Hsp70) member 1A)
- IFI44L (interferon induced protein 44 like)
- DHX9 (DExH-box helicase 9)
- PCDH9 (protocadherin 9)
- DDIT4 (DNA damage inducible transcript 4)
- GPRC5A (G protein-coupled receptor class C group 5 member A)
- FAS (Fas cell surface death receptor)
- GLIPR1 (GLI pathogenesis related 1)
- RRS1 (regulator of ribosome synthesis 1)
- LYN (LYN proto-oncogene, Src family tyrosine kinase)
- CDC25A (cell division cycle 25A)
- RGS5 (regulator of G protein signaling 5)
- ARHGAP29 (Rho GTPase activating protein 29)
- RAB5IF (RAB5 interacting factor)
- ALDH3A1 (aldehyde dehydrogenase 3 family member A1)
- IFI27 (interferon alpha inducible protein 27)
- ADH1B (alcohol dehydrogenase 1B (class I), beta polypeptide)
- GNG11 (G protein subunit gamma 11)
